Organism: Homo sapiens
Source: Harmonizome dataset Carcinogenome Chemical Perturbation Carcinogenicity Signatures
Set type: small molecule perturbation
Association: gene-small molecule perturbation associations by differential expression of gene following small molecule perturbation
Measurement: gene expression by L1000 assay

Increased expression (52):
- TRIB3 (tribbles pseudokinase 3)
- RPL39L (ribosomal protein L39 like)
- CNPY3 (canopy FGF signaling regulator 3)
- E2F2 (E2F transcription factor 2)
- MTHFD2 (methylenetetrahydrofolate dehydrogenase (NADP+ dependent) 2, methenyltetrahydrofolate cyclohydrolase)
- CCNF (cyclin F)
- STK10 (serine/threonine kinase 10)
- NUDT9 (nudix hydrolase 9)
- PNKP (polynucleotide kinase 3'-phosphatase)
- AMDHD2 (amidohydrolase domain containing 2)
- DDIT4 (DNA damage inducible transcript 4)
- MAMLD1 (mastermind like domain containing 1)
- HOXA10 (homeobox A10)
- INPP4B (inositol polyphosphate-4-phosphatase type II B)
- INPP1 (inositol polyphosphate-1-phosphatase)
- NOTCH1 (notch receptor 1)
- ARL4C (ARF like GTPase 4C)
- BACE2 (beta-secretase 2)
- NOL3 (nucleolar protein 3)
- PEX11A (peroxisomal biogenesis factor 11 alpha)
- HLA-DRA (major histocompatibility complex, class II, DR alpha)
- LOC122526780 (uncharacterized LOC122526780)
- TIAM1 (TIAM Rac1 associated GEF 1)
- EIF4EBP1 (eukaryotic translation initiation factor 4E binding protein 1)
- JADE2 (jade family PHD finger 2)
- CBR3 (carbonyl reductase 3)
- CCP110 (centriolar coiled-coil protein 110)
- CDPF1 (cysteine rich DPF motif domain containing 1)
- SRC (SRC proto-oncogene, non-receptor tyrosine kinase)
- GFOD1 (Gfo/Idh/MocA-like oxidoreductase domain containing 1)
- PMM2 (phosphomannomutase 2)
- GPATCH8 (G-patch domain containing 8)
- PCK2 (phosphoenolpyruvate carboxykinase 2, mitochondrial)
- TNIP1 (TNFAIP3 interacting protein 1)
- MAST2 (microtubule associated serine/threonine kinase 2)
- DRAP1 (DR1 associated protein 1)
- IKBKE (inhibitor of nuclear factor kappa B kinase subunit epsilon)
- STXBP1 (syntaxin binding protein 1)
- VAT1 (vesicle amine transport 1)
- PSMB8 (proteasome 20S subunit beta 8)
- DUSP6 (dual specificity phosphatase 6)
- FEV (FEV transcription factor, ETS family member)
- ACOT9 (acyl-CoA thioesterase 9)
- ARHGAP10 (Rho GTPase activating protein 10)
- TIPARP (TCDD inducible poly(ADP-ribose) polymerase)
- CDK19 (cyclin dependent kinase 19)
- LBHD1 (LBH domain containing 1)
- PZP (PZP alpha-2-macroglobulin like)
- EPHA3 (EPH receptor A3)
- DSG2 (desmoglein 2)
- STBD1 (starch binding domain 1)
- PHGDH (phosphoglycerate dehydrogenase)

Decreased expression (40):
TARBP1, LDHD, TIMM9, ZMIZ1, DNM1L, DERA, CDC25B, DHRS7, COG7, FASTKD5, PSMD2, RBM15B, RFNG, OXA1L, BUB1B, LSM6, PLK1, HMGCR, ACAA1, MCM10, SESN1, CACNA2D3, ZNF586, RAD51AP1, INTS13,
GLOD4, TERT, HMGCS1, MAP4K4, SUV39H1, STAT1, DYSF, NUP85, PIPOX, PLXNB2, ACO2, DUSP8, FHL2, CD58, GINS4

Gene list: CRCGN008_HEPG2_24H:H06
p-rosaniline.hcl 1.25 um perturbation at 24 h in HEPG2 (Carcinogenome)
